Organism: Homo sapiens
Source: Harmonizome dataset LINCS L1000 CMAP Signatures of Differentially Expressed Genes for Small Molecules
Set type: small molecule perturbation
Association: gene-small molecule associations by differential expression of gene following small molecule perturbation
Measurement: gene expression by L1000 assay

Increased expression (379):
1060P11.3, ABCA2, ACBD3, ADD3, ADGRE5, AGR2, AHNAK2, ALDH2, ALDH3B1, ALDH6A1, ALDOA, ALG13, ANGPT1, ANK2, APOD, AREG, ARFIP2, ARHGEF2, ASCL1, ASMTL, ASNS, ASPN, ASS1, ATF3, ATF4,
ATM, ATRX, B4GALT1, BAG6, BEX1, BTBD3, BTG1, C1RL, CADPS2, CALCOCO1, CAMLG, CAPN3, CBLB, CCDC92, CCL5, CCN2, CCNB1IP1, CCNG2, CCNL2, CCPG1, CD44, CD55, CDH11, CDK12, CDK19,
CDK5RAP3, CDKN1B, CDKN2A, CDKN2C, CEACAM6, CEMIP, CHAC1, CHI3L1, CLCN3, CLCN4, COCH, COL10A1, COL11A1, COL14A1, COL1A1, COL21A1, COL5A1, COL9A2, COLEC12, COMP, COPA, CPNE1, CPQ, CREB3L1, CRISP3,
CRISPLD2, CSGALNACT1, CSNK1D, CTBP1, CTDSP2, CYFIP2, DCN, DDAH1, DDIT3, DDR2, DEPTOR, DHDDS, DIAPH2, DKK3, DNAJB2, DUSP10, DYNLT3, EEF1D, EFEMP2, EFNB2, EIF4B, EML3, EPAS1, EPHA3, EPS8,
ERBB2, ERBB3, ERBB4, ETS2, ETV1, EYA2, FADS1, FAM114A1, FAM50A, FAT1, FAXDC2, FGG, FMOD, FOSB, FOXO4, FXR1, G0S2, GABARAP, GABARAPL1, GALNT3, GANAB, GAS1, GAS6, GFUS, GLG1,
GNLY, GOLGA8A, GOLGA8B, GOLGB1, GPATCH8, GPC4, GPRC5A, GREM1, GSDMB, GSE1, GSN, GSPT2, GSTT1, GUSBP11, GUSBP3, H1-0, H2AC6, H2BC12, H2BC12L, H2BC5, HBP1, HDAC6, HDLBP, HERC6, HIGD2A,
HLA-DMA, HLA-DPA1, HLA-DPB1, HLA-DQA1, HLA-DQB1, HLA-DRA, HLA-DRB1, HLA-E, HMOX1, HNRNPD, HOOK2, ID4, IDS, IDUA, IFI6, IFRD1, IGBP1, IGF1R, IGKC, IGKV1-5, IGL, IMPDH2, INHBA, INSR, IRF9,
IRS1, IRS2, ISG20, ITGA7, ITGBL1, ITPRID2, JAK1, KCNK1, KDELR3, KDM5B, KIZ, KLF5, LAMB2, LETMD1, LGALS8, LGR5, LMO3, LOC100272216, LOC399491, LONP2, LOX, LPAR1, LPAR2, LRIG1, LRRC15,
LRRN3, LTBP3, LXN, MAGED1, MAGED2, MAN2B1, MAN2C1, MANSC1, MDFIC, ME3, MFAP5, MID1, MID1IP1, MINDY1, MKNK1, MLPH, MOCOS, MTA1, MTMR11, MVP, MXD4, MXI1, MYO6, MZF1, N4BP2L2,
NAV2, NEAT1, NELL2, NIBAN1, NMRK1, NONO, NOP53, NPC1, NPDC1, NPIPB3, NPTX2, NR4A2, NT5E, NUPR1, OBSL1, OGT, OLFML3, OPHN1, OPTN, ORAI3, OS9, P2RX4, P4HTM, PAN2, PARP6,
PBXIP1, PDE4DIP, PDGFRL, PDLIM5, PDZD8, PHLPP1, PHYH, PIGB, PIGP, PIGT, PILRB, PJA2, PKD1P1, PKP2, PLA2G2A, PLAAT3, PLAGL1, PLAT, PLCB4, PLEKHM1, PNKP, PNRC1, POLD4, POSTN, PQBP1,
PRAF2, PRKCSH, PRSS8, PRUNE2, PTN, PYCR1, PYGL, QARS, R3HDM2, RABAC1, RALGDS, RARRES1, RARRES2, RGS5, RNASE4, RPL28, RPL31, RPS6KA2, RRBP1, RRP12, RSRP1, SAT1, SCD5, SEC31A, SEL1L,
SELENBP1, SEMA3A, SEMA3B, SERINC3, SERPINB4, SEZ6L2, SFRP4, SHC1, SIDT2, SLC1A1, SLC1A4, SLC25A16, SLC2A10, SLC35E2B, SLC38A10, SLC6A15, SNHG32, SORBS2, SP110, SPATA20, SPINK1, SPOCK1, ST6GALNAC2, STC2, STK38L,
STK39, STX1A, SULF1, SYT11, TBC1D8B, TCF25, TCN1, TENT5A, TFF1, TFPI, TFPI2, TGM2, THBS2, THBS3, THBS4, TIPARP, TM7SF2, TMC5, TMEM45A, TMEM63A, TMPRSS3, TNFAIP6, TOX3, TP53, TPD52,
TPD52L1, TPM2, TPP1, TPSAB1, TRDV3, TRIM2, TRIM22, TRPS1, TSC2, TTC3, TWIST1, TXNIP, UBA7, UFM1, USO1, VEGFC, WDR13, WDR45, WDTC1, WIPI1, XBP1, XYLT1, YIPF3, YPEL5, ZBTB18,
ZNF264, ZNF451, ZNF586, ZSWIM8

Decreased expression (273):
ABCG2, ACOT7, ACTR2, ADI1, AFP, AK4, ALDOC, AMIGO2, ANP32E, ANPEP, APOC1, AQP3, ARHGDIA, ARHGDIB, ASF1A, ASF1B, ATAD2, ATP5MC1, AZGP1, B4GALT5, BCHE, BIRC5, BPHL, BRCA1, C1QA,
C7, CACYBP, CCDC86, CCNA2, CCND3, CCNE2, CCNF, CD24, CD320, CD36, CD48, CDC25A, CDC42, CDC6, CDH1, CDK1, CDK2, CENPU, CFD, CHORDC1, CKS1B, CKS2, CLU, CNN3, COL15A1,
COX11, COX7B, CRABP1, CRYAB, CST7, CSTA, CTSC, CTSH, CTSZ, CXCL6, CYB5A, CYCS, CYP3A5, CYTL1, DCK, DCTPP1, DEFB1, DHFR, DHRS2, DKK1, DNAJA1, DNAJB1, DPT, DTL, EBP,
EEF1E1, EFHD1, EIF1AX, EIF4E, EIF5A, ELAVL1, ENPP2, EPB41L2, EXO1, FABP5, FAM162A, FCER1A, FEN1, FGFR3, FJX1, FXYD6, GCLM, GINS1, GINS2, GMNN, GPM6B, GRWD1, GTSE1, GUCY1A1, GUCY1B1,
H2AX, H2AZ1, H4C3, HACD3, HADH, HAT1, HIGD1A, HPRT1, HSPA14, HSPA1A, HSPB8, HSPD1, HSPE1, HSPH1, ID3, IFRD2, IGFBP2, IL17RB, IQGAP1, JPT1, KCTD12, KIF20A, KPNA2, KRT14, KRT19,
KRT5, KRT7, LAPTM4B, LBR, LMNB1, LMNB2, LMO2, LMO4, LPL, LRP4, LSM1, LSM5, LSM6, LYPLA1, LYZ, MAD2L1, MAGEA3, MAGEA6, MAL, MCM10, MCM4, MCUB, MCUR1, MELK, MLLT11,
MMP9, MRPS7, MSMB, MT1X, MTERF3, MYBL1, MYBL2, MYCBP, MYH10, NAA15, NAE1, NANOG, NCAPD3, NDUFB6, NEDD9, NLRP2, NOL11, NOL3, NSL1, NUP85, NXT1, OAT, OIP5, OPN3, ORC6,
P2RX5, PBK, PCLAF, PCNA, PCP4, PDGFRA, PDSS1, PEA15, PEG10, PGAM1, PGK1, PNP, PODXL, POLE2, POLR3K, POP4, PRDX1, PRKAR2B, PRKCB, PRPF4, PSMA2, PSMA4, PTGDS, PTX3, RAD51,
RAD51C, RBBP8, RBM38, RBM47, RBMS1, RBX1, RCN2, RFC3, RNF6, RPA3, RPIA, RPS11, RRM2, RUVBL1, S100A10, S100A2, S100A4, S100A8, S100A9, SEPHS1, SFN, SHCBP1, SIVA1, SKP1, SKP2,
SLC16A3, SLC19A1, SLC20A1, SLC2A6, SLC37A4, SNRNP25, SNRPG, SNX10, SORL1, SPARCL1, SPC25, SRSF3, SRSF7, STMN1, STRA13, TACC1, TACSTD2, TBC1D9, TCTN1, TENT4A, TFAM, TFDP1, TFRC, TGFBR2, TIMM8B,
TMEM109, TMEM176B, TMEM70, TMPO, TMX1, TNC, TPM4, TRAPPC4, TRIM14, TRIM29, TRIP13, TUBB2A, TUBG1, TWF1, TYMS, UBE2N, USP14, VCAM1, VOPP1, VRK1, WDR77, WT1, ZMYM2

Gene set: BRD-K02708799_GSK-1059615_A375_24_h_3.33_um
